Organism: Homo sapiens
Source: Harmonizome dataset NIBR DRUG-seq U2OS MoA Box Gene Expression Profiles
Set type: drug perturbation
Association: gene-drug perturbation associations by differential expression of gene following drug perturbation
Measurement: gene expression by RNA-seq

Increased expression (18):
LGALS1 UBC S100A6 RPS14 RPL18A RPL8 PRDX5 MRPL41 RPS5 RPS19 NDUFB7 MZT2B METTL26 VEGFB PITX1 UBB TIMM13 RPL36

Decreased expression (4):
- SLK (STE20 like kinase)
- REST (RE1 silencing transcription factor)
- RRM2 (ribonucleotide reductase regulatory subunit M2)
- GOLM1 (golgi membrane protein 1)

Set: AC-47-YZ27_0.01uM
Dose=0.01uM, (2~{S})-4-methyl-1-[5-(3-methyl-2~{H}-indazol-5-yl)pyridin-3-yl]oxy-pentan-2-amine, CDC-like kinase-2 inhibitors targeting CLK2 (Novartis, 69918127)
Link: https://pubchem.ncbi.nlm.nih.gov/compound/69918127
